Organism: Homo sapiens
Source: Harmonizome dataset Carcinogenome Chemical Perturbation Carcinogenicity Signatures
Set type: small molecule perturbation
Association: gene-small molecule perturbation associations by differential expression of gene following small molecule perturbation
Measurement: gene expression by L1000 assay

Increased expression (17):
- E2F2 (E2F transcription factor 2)
- GPER1 (G protein-coupled estrogen receptor 1)
- STIMATE (STIM activating enhancer)
- MAPKAPK5 (MAPK activated protein kinase 5)
- RPP38 (ribonuclease P/MRP subunit p38)
- DDX42 (DEAD-box helicase 42)
- CHMP6 (charged multivesicular body protein 6)
- C2CD2 (C2 calcium dependent domain containing 2)
- HERC6 (HECT and RLD domain containing E3 ubiquitin protein ligase family member 6)
- CIAO3 (cytosolic iron-sulfur assembly component 3)
- NMU (neuromedin U)
- DYRK3 (dual specificity tyrosine phosphorylation regulated kinase 3)
- GNAI1 (G protein subunit alpha i1)
- TIMM22 (translocase of inner mitochondrial membrane 22)
- ABHD6 (abhydrolase domain containing 6, acylglycerol lipase)
- GPATCH8 (G-patch domain containing 8)
- RXYLT1 (ribitol xylosyltransferase 1)

Decreased expression (23):
ADI1, TLR4, MRPS2, UGDH, TARBP1, ENOPH1, PLK1, ZDHHC6, CDKN1B, PPP2R3C, RPS4Y1, TRAPPC3, TSPAN4, IARS2, OXA1L, CCNB1, YME1L1, CASP7, CNDP2, SNX11, RGS2, CD320, DNAJA3

Set: CRCGN014_HEPG2_24H:C07
2-ethyl-2-hexenal 39.6 um perturbation at 24 h in HEPG2 (Carcinogenome)
